Aliskiren_SNU-423
Homo sapiens, Harmonizome dataset Tahoe Therapeutics Tahoe 100M Perturbation Atlas

Aliskiren perturbation in SNU-423 cell line (Tahoe Therapeutics)

Set type: drug perturbation
Association: gene-drug perturbation associations by differential expression of gene following drug perturbation
Measurement: gene expression by RNA-seq

Increased expression (100):
- HDAC9 (histone deacetylase 9)
- HIVEP2 (HIVEP zinc finger 2)
- KYNU (kynureninase)
- NAV2 (neuron navigator 2)
- DCBLD2 (discoidin, CUB and LCCL domain containing 2)
- FNDC3B (fibronectin type III domain containing 3B)
- INTS6 (integrator complex subunit 6)
- ZSWIM6 (zinc finger SWIM-type containing 6)
- GBE1 (1,4-alpha-glucan branching enzyme 1)
- PRELID2 (PRELI domain containing 2)
- TRIO (trio Rho guanine nucleotide exchange factor)
- EEF1A1 (eukaryotic translation elongation factor 1 alpha 1)
- IGFN1 (immunoglobulin like and fibronectin type III domain containing 1)
- DUSP10 (dual specificity phosphatase 10)
- SOD2 (superoxide dismutase 2)
- FNIP1 (folliculin interacting protein 1)
- NRIP1 (nuclear receptor interacting protein 1)
- USP9X (ubiquitin specific peptidase 9 X-linked)
- ZBTB38 (zinc finger and BTB domain containing 38)
- NEDD4L (NEDD4 like E3 ubiquitin protein ligase)
- SPTBN1 (spectrin beta, non-erythrocytic 1)
- PPFIBP1 (PPFIB scaffold protein 1)
- DST (dystonin)
- VMP1 (vacuole membrane protein 1)
- EPAS1 (endothelial PAS domain protein 1)
- ATXN1 (ataxin 1)
- SPAG9 (sperm associated antigen 9)
- EXT1 (exostosin glycosyltransferase 1)
- NR3C1 (nuclear receptor subfamily 3 group C member 1)
- HSPA8 (heat shock protein family A (Hsp70) member 8)
- FHIT (fragile histidine triad diadenosine triphosphatase)
- MBNL2 (muscleblind like splicing regulator 2)
- LAMC1 (laminin subunit gamma 1)
- RIGI (RNA sensor RIG-I)
- ABL2 (ABL proto-oncogene 2, non-receptor tyrosine kinase)
- HUWE1 (HECT, UBA and WWE domain containing E3 ubiquitin protein ligase 1)
- AHR (aryl hydrocarbon receptor)
- MYH9 (myosin heavy chain 9)
- BICC1 (BicC family RNA binding protein 1)
- PCLO (piccolo presynaptic cytomatrix protein)
- TBC1D8 (TBC1 domain family member 8)
- SMAD3 (SMAD family member 3)
- RNF213 (ring finger protein 213)
- SPTAN1 (spectrin alpha, non-erythrocytic 1)
- TGM2 (transglutaminase 2)
- SVIL (supervillin)
- DUSP5 (dual specificity phosphatase 5)
- CRIM1 (cysteine rich transmembrane BMP regulator 1)
- CPEB4 (cytoplasmic polyadenylation element binding protein 4)
- AKAP13 (A-kinase anchoring protein 13)
- GLS2 (glutaminase 2)
- EEF2 (eukaryotic translation elongation factor 2)
- DYNC1H1 (dynein cytoplasmic 1 heavy chain 1)
- FLNA (filamin A)
- SMYD3 (SET and MYND domain containing 3)
- HMGA2 (high mobility group AT-hook 2)
- CTNNB1 (catenin beta 1)
- DSCAM (DS cell adhesion molecule)
- MYOF (myoferlin)
- ZHX2 (zinc fingers and homeoboxes 2)
- TLE4 (TLE family member 4, transcriptional corepressor)
- SPSB1 (splA/ryanodine receptor domain and SOCS box containing 1)
- ABTB2 (ankyrin repeat and BTB domain containing 2)
- SMAD2 (SMAD family member 2)
- GALNT2 (polypeptide N-acetylgalactosaminyltransferase 2)
- PPARD (peroxisome proliferator activated receptor delta)
- TIAM2 (TIAM Rac1 associated GEF 2)
- PLSCR1 (phospholipid scramblase 1)
- RAD51B (RAD51 paralog B)
- EPB41L2 (erythrocyte membrane protein band 4.1 like 2)
- TBL1XR1 (TBL1X/Y related 1)
- FNIP2 (folliculin interacting protein 2)
- MLPH (melanophilin)
- ANKS1B (ankyrin repeat and sterile alpha motif domain containing 1B)
- FBXO32 (F-box protein 32)
- WWOX (WW domain containing oxidoreductase)
- UTRN (utrophin)
- WWTR1 (WW domain containing transcription regulator 1)
- ANKRD28 (ankyrin repeat domain 28)
- PTP4A1 (protein tyrosine phosphatase 4A1)
- CTNNA1 (catenin alpha 1)
- PTK2 (protein tyrosine kinase 2)
- NOTCH2 (notch receptor 2)
- FAM120B (family with sequence similarity 120 member B)
- PICALM (phosphatidylinositol binding clathrin assembly protein)
- TRIP12 (thyroid hormone receptor interactor 12)
- SOX9 (SRY-box transcription factor 9)
- BCAR3 (BCAR3 adaptor protein, NSP family member)
- ASPH (aspartate beta-hydroxylase)
- RUNX1 (RUNX family transcription factor 1)
- FBXL7 (F-box and leucine rich repeat protein 7)
- PARP14 (poly(ADP-ribose) polymerase family member 14)
- KLF12 (KLF transcription factor 12)
- EP300 (EP300 lysine acetyltransferase)
- PPP6R3 (protein phosphatase 6 regulatory subunit 3)
- ZNF608 (zinc finger protein 608)
- JAG1 (jagged canonical Notch ligand 1)
- JMJD1C (jumonji domain containing 1C)
- PLPP4 (phospholipid phosphatase 4)
- ETS1 (ETS proto-oncogene 1, transcription factor)

Decreased expression (100):
- VIM (vimentin)
- HLA-B (major histocompatibility complex, class I, B)
- GAPDH (glyceraldehyde-3-phosphate dehydrogenase)
- IGFBP3 (insulin like growth factor binding protein 3)
- FTL (ferritin light chain)
- TMSB10 (thymosin beta 10)
- MARCKS (myristoylated alanine rich protein kinase C substrate)
- AKAP12 (A-kinase anchoring protein 12)
- TPT1 (tumor protein, translationally-controlled 1)
- IER3 (immediate early response 3)
- NAMPT (nicotinamide phosphoribosyltransferase)
- ZMYND8 (zinc finger MYND-type containing 8)
- PGK1 (phosphoglycerate kinase 1)
- SPARC (secreted protein acidic and cysteine rich)
- HLA-A (major histocompatibility complex, class I, A)
- B2M (beta-2-microglobulin)
- PTMA (prothymosin alpha)
- NDRG1 (N-myc downstream regulated 1)
- FTH1 (ferritin heavy chain 1)
- MT2A (metallothionein 2A)
- ENO1 (enolase 1)
- TMSB4X (thymosin beta 4 X-linked)
- ADM (adrenomedullin)
- HLA-E (major histocompatibility complex, class I, E)
- EGR1 (early growth response 1)
- TPM4 (tropomyosin 4)
- BASP1 (brain abundant membrane attached signal protein 1)
- LRRFIP1 (LRR binding FLII interacting protein 1)
- RPS6 (ribosomal protein S6)
- LDHA (lactate dehydrogenase A)
- SFRP1 (secreted frizzled related protein 1)
- SERPINE1 (serpin family E member 1)
- CTSD (cathepsin D)
- EIF1 (eukaryotic translation initiation factor 1)
- RPL35A (ribosomal protein L35a)
- BTG1 (BTG anti-proliferation factor 1)
- FRMD4A (FERM domain containing 4A)
- HSP90B1 (heat shock protein 90 beta family member 1)
- RPS8 (ribosomal protein S8)
- PAPPA (pappalysin 1)
- UGCG (UDP-glucose ceramide glucosyltransferase)
- P4HA2 (prolyl 4-hydroxylase subunit alpha 2)
- PLIN2 (perilipin 2)
- GRIN2A (glutamate ionotropic receptor NMDA type subunit 2A)
- GNAS (GNAS complex locus)
- RPL23 (ribosomal protein L23)
- RPS24 (ribosomal protein S24)
- IFITM3 (interferon induced transmembrane protein 3)
- CD44 (CD44 molecule (IN blood group))
- COL1A2 (collagen type I alpha 2 chain)
- ARPC2 (actin related protein 2/3 complex subunit 2)
- CALR (calreticulin)
- BNIP3 (BCL2 interacting protein 3)
- RBPJ (recombination signal binding protein for immunoglobulin kappa J region)
- RTN4 (reticulon 4)
- STC1 (stanniocalcin 1)
- IFIT3 (interferon induced protein with tetratricopeptide repeats 3)
- PNRC1 (proline rich nuclear receptor coactivator 1)
- SLC38A1 (solute carrier family 38 member 1)
- CADM1 (cell adhesion molecule 1)
- RPS13 (ribosomal protein S13)
- KPNB1 (karyopherin subunit beta 1)
- PDE10A (phosphodiesterase 10A)
- RPS12 (ribosomal protein S12)
- RAI14 (retinoic acid induced 14)
- KRT19 (keratin 19)
- CDH13 (cadherin 13)
- UBC (ubiquitin C)
- GLIS3 (GLIS family zinc finger 3)
- RPL37A (ribosomal protein L37a)
- ANXA2 (annexin A2)
- RPLP2 (ribosomal protein lateral stalk subunit P2)
- C3 (complement C3)
- RPS3 (ribosomal protein S3)
- ZFP36L1 (ZFP36 like 1 zinc finger CCCH-type)
- RPL36A (ribosomal protein L36a)
- AGAP1 (ArfGAP with GTPase domain, ankyrin repeat and PH domain 1)
- COL1A1 (collagen type I alpha 1 chain)
- P4HB (prolyl 4-hydroxylase subunit beta)
- HMGA1 (high mobility group AT-hook 1)
- P4HA1 (prolyl 4-hydroxylase subunit alpha 1)
- RPL19 (ribosomal protein L19)
- ACTG1 (actin gamma 1)
- TGFBI (transforming growth factor beta induced)
- CD63 (CD63 molecule)
- CANX (calnexin)
- RPS21 (ribosomal protein S21)
- NRN1 (neuritin 1)
- JUN (Jun proto-oncogene, AP-1 transcription factor subunit)
- STC2 (stanniocalcin 2)
- ARL4C (ARF like GTPase 4C)
- MXI1 (MAX interactor 1, dimerization protein)
- LOX (lysyl oxidase)
- LOC112694756 (uncharaterized LOC112694756)
- TANC2 (tetratricopeptide repeat, ankyrin repeat and coiled-coil containing 2)
- S100A9 (S100 calcium binding protein A9)
- NPEPPS (aminopeptidase puromycin sensitive)
- RPL12 (ribosomal protein L12)
- ARFGAP3 (ARF GTPase activating protein 3)
- SEPTIN7 (septin 7)
